CAG Length-Dependent Genes In iSPNs Of HD Mice Down PMID32681824
Mus musculus, Enrichr library HDSigDB Mouse 2021

Study: PMID:32681824
Set type: gene signatures collected for Huntington's disease research
Resource: https://www.hdinhd.org/

Genes (667):
Dgki, Anapc2, Htr1b, Gabrd, Necab2, Snrpa, Cacna1e, Pik3r4, Mafa, Pef1, Arrb1, Hnrnpm, Hnrnpc, Ppp2r5a, Tceal3, Dmtf1, Ppp1r8, Myh7, Vrk1, Rad23a, Dmtn, Eml1, Ndufs8, Dnase1, Gja5,
Fmnl1, Pacs1, Dlg4, Fam163b, Cnst, Fkbp8, Eepd1, Nsg1, Ctxn1, Actn2, Rbfox1, Phf24, Drd2, Dpy19l3, Fst, Eef1a2, Gpr88, Kctd17, Mtch1, Lmo2, Nolc1, Ebna1bp2, Osbpl8, Hrh3, S100a10,
Kctd1, Gpd1, Ppp1r1a, Rbm39, Celf3, Zmym3, Rspo1, Diras2, Pwwp2b, Ndufs5, Crip2, Pxdn, Mapre2, Tesc, Gabrg3, Ppp6r1, Pde10a, Gsk3a, Stk32a, Uba52, Ldhb, Cyp2s1, Kdm4b, Myo3b, Tusc3,
Clptm1, Myo18a, Ckb, Kcnip2, Grin2b, Ppp1r7, Gmpr, Ap2a2, Mast3, Gpr158, Gpr155, Fgfr1op2, Mlf2, Cap1, Ppp1r16b, Dynll1, Ybx1, Cdkl5, Arl15, Med25, Igsf11, Itgb1bp1, Akap9, Epyc, Rasgrp1,
Atxn1, Ampd2, Ypel5, Gbx1, Arhgap20, Gas7, Mtcl1, Sh2b1, Camkk2, Gatad2b, Rgs4, Egr3, Celf5, Tiam2, Cacnb1, Ccdc12, Sytl5, Med9, Cimip2a, Caprin1, Pop5, C2cd5, Spata2l, Cit, Dnai4,
Cox4i1, Timm13, Rerg, Cdc37, Rps6ka4, Mmp17, Sowaha, Ddx24, Hdlbp, Sh2d5, Tdrd7, Prdx5, Cap2, Atp2b1, Aff3, Rfc5, Vmp1, Necab1, Ubl3, Serpina9, Elmod1, Clspn, Ddit4l, Myt1l, Kcnb1,
Hey1, Nnat, Dclk2, Ric8b, Prkcb, Tspyl1, Htr1d, Rrp7a, Wipf3, Ttl, Grin2a, Hrk, Ano3, Dbn1, St8sia3, Itpka, Mrpl48, Ndufs7, Plk5, Eno2, Brk1, Cacng3, Bnipl, Alkbh7, Dlgap3,
Coro2b, Septin5, Arl3, Gpm6b, Gprin3, Arpp21, Rasgrp2, Kash5, Snca, Eif3k, Kpnb1, Tor1a, Mkrn1, Cpne5, Ttc3, Ppp1r37, Zscan26, Akt2, Deptor, Rprd1a, Penk, Sema7a, Bcr, Ptk2b, Arhgef4,
Klhl13, Ccm2, Tbc1d8, Srpk1, Baiap2, Cnr1, Utrn, Acvrl1, Gnb5, Garem1, Zranb2, Hagh, Pfn1, Inf2, Adora2a, Jag1, Camk4, Rcl1, Tmprss6, Ddit3, Camkv, Prkcz, Carm1, Ccdc28b, Mink1,
Plcb1, St8sia2, Scrn1, Arhgef9, Ptpn7, Kif17, Fnbp1l, Rap1gap, Ndufs3, Rab5c, Selenow, Gucy1b1, Raly, Hipk1, Ptprm, Cdh13, Rab36, Pin1rt1, Wnt8b, Ppp1r21, Slc4a4, Dnah1, Arpc1a, Ubqln1, Sec14l1,
Cdk5r2, Bap1, Slmap, Bag6, Pld3, Ppa1, Homer1, U2af2, Frrs1l, Tesk1, Coq2, Cox7a2, Ankrd63, Sgpp2, Syndig1l, Filip1, Dbp, Lin7b, Abi3bp, Cyfip2, Fam110b, Mark2, Ppme1, Inpp5f, Suclg1,
Mrtfb, Dcaf6, Abhd8, Rarb, Gria1, Nt5e, Scn2b, Itga5, Coch, Cebpa, Ptpn5, Jph3, Atg13, Camk2b, Nutf2, Ppp4r4, Gucy1a1, Psma7, Gstm5, Pgs1, Fig4, Cct7, Rasgef1a, Fgf3, Mrps33,
Abat, Stk25, Upf2, Il17rc, Uqcr11, Actr8, Lpcat4, Ptms, Rrp1, Prkd1, Vti1b, Dguok, Nudt3, Ffar3, Btrc, Nr3c1, Fbxl3, Park7, Clvs1, Anks1b, Cog1, Me2, Clec16a, Klhl2, Arpc2,
Ahcyl1, Nfe2l1, Mtcl3, Hras, Agfg2, Rad9a, Sybu, Hpcal4, Prkce, Dusp14, Syngap1, Nmnat2, Cracdl, Lcmt1, Shb, Hnrnpul2, Vat1l, Celf1, Blvrb, Scarb1, Cd4, Plvap, Chst1, Cep126, Rmnd5b,
Caly, Tpm2, Sh3rf2, Rps19bp1, Dach1, Rxrg, Upf1, Scnm1, Fgf14, Efnb3, Rhobtb2, Mras, Smarcd3, Smarcd1, Jakmip1, Thap1, Pcsk2, Nrxn3, Smurf1, Shisa9, Krt9, Ncdn, Pex16, Foxo1, Mbnl2,
Chchd10, Ctnna1, Upb1, Dgkb, Dclk1, Ttc12, Pde7b, Pcp4, Syndig1, Nlgn1, Abi1, Fam13b, Cbfa2t2, Kdm3b, Gng7, Anapc16, Ppp2r2a, Ppp2r5d, Snw1, Ap1s1, Calm1, Sp9, Mapk1, Ptcd1, Snrnp70,
Cops7a, Zcwpw1, Prrt2, Wipf2, Gripap1, Ndufb7, Crcp, Galnt17, Parp1, Rogdi, Zc3h12d, Xxylt1, Cacna2d3, Acy1, Pkm, Meis2, Gnal, Map6d1, Sirt5, Iqgap2, Kcnd2, Rgs10, Arel1, Ubald1, Pde2a,
Thpo, Shank3, Phyhip, Srebf2, Trim62, Ccdc92b, Tln2, Otub1, Strn4, Wasf1, Flywch1, Egr1, Tle5, Actn1, Mef2d, Rasl11b, Tuba4a, Chn1, Kcnab1, Tacc1, Nrgn, Ctcf, Opn1mw, Acvr1c, Smyd5,
Pdpk1, Jcad, Nfx1, Plk2, Myl6, Cyp46a1, Chmp7, Frmpd4, Jph4, Tcaf1, Atf6, Ankk1, Spock3, Slc24a2, Neto2, Polg, Rgs14, Kazn, Cx3cl1, Npas2, Rfwd3, Hlf, Smg5, Sorcs2, Ndufb10,
Zmynd8, St13, Sipa1l3, Add2, Bag5, Smad4, Lzts3, Klc1, Ppp1r12c, Rab6b, Dclk3, Dennd11, Rgs7bp, Ppp3ca, Plxdc1, Gnao1, Cyld, Synpo2, Gsg1l, Gpx6, Ankrd35, Pld5, Calm3, Rabl6, Hebp1,
Tecpr1, Rilpl1, Elmo1, Pgbd5, Arpp19, Klhl10, Samd11, Itga9, Ppp1ca, Lrrc7, Rexo1, Ubtf, Tbc1d10a, Dgkh, Gas2l1, Epb41l1, Zfyve28, Kcnq5, Elapor1, Rasd2, Tspan7, Ppp1r1b, Asphd2, Gfod1, Scn4b,
Inpp4a, Klc3, Ndfip2, Brms1, Chmp3, Sprr1a, Stmn4, Bcl11b, Ngef, Ehmt2, Rnf34, Rin1, Map2k1, Gpr6, Ubxn6, Ndufs2, Psd, Kcnk2, Myo5a, Cobl, Itpr1, Git1, Nudc, Klf16, Thra,
Mapk4, Zswim4, Sf3b2, Ramp1, Kif20b, Efcc1, Pmepa1, Mapk8ip1, Chd4, Tgfa, Rragd, Caln1, Gpr83, Hpca, Ankrd13a, Neurl4, Ypel2, Lynx1, Pdxk, Ago4, Pgam2, Atp2a2, Lingo3, Slc35f1, Dym,
Adcy5, Dscc1, Rgs9, C2cd2l, Slc41a1, Tef, Psmd8, Tcf7, Sp2, Cacna1i, Peli2, Gnb2, Cacnb2, Trim9, Tcof1, Lrrk2, Rnf6, Erf, Atp6v1f, Selenom, Ablim2, Pnisr, Agap3, Slc2a13, Rilp,
Inpp5a, Phactr1, Araf, Rcn1, Synpo, Pde8b, Map3k12, Hipk4, Nhp2, Cuedc2, Ube2g2, Cbr3, Mas1, Ift57, Rpusd1, Nptn, Nomo1, Dapk1, Rab15, Pde1b, Oprd1, Inka2, Srrt, Inpp5j, Grm4,
Arhgdia, Calb1, Prrt1, Napa, Adar, Fbxl16, Fn3k, Myo5b, Hdac11, Atp2b2, Znfx1, Grik2, Ubqln4, Rnf40, Cdcp1, Med27, Dlgap2, Grm5, Kcnt1, Kcnh4, Cttnbp2, Zbtb17, Dock4, Gabarapl1, Smap2,
Agap2, Sptb, Fkbp2, Tmem158, Kdm3a, Pdp1, Nckap1, Usp5, Pcp4l1, Sh3glb2, B3gnt2, Zswim5, Ccng2, Add1, Foxp1, Matk, Ptpn11
